Cysteamine (hydrochloride)_SK-MEL-2
Homo sapiens, Harmonizome dataset Tahoe Therapeutics Tahoe 100M Perturbation Atlas

Cysteamine (hydrochloride) perturbation in SK-MEL-2 cell line (Tahoe Therapeutics)

Set type: drug perturbation
Association: gene-drug perturbation associations by differential expression of gene following drug perturbation
Measurement: gene expression by RNA-seq

Increased expression (100):
AKAP12, IGF2BP2, SERPINA3, FN1, POTEF, FRMD5, NOTCH2, FNDC3B, LPP, IL1RAPL1, HDAC9, GAPDH, PHLDA1, MSN, ANGPTL4, FLNA, SMAD3, ATP2B4, CYB5R3, RPL27, PPFIBP1, ACTG1, RASAL2, ACTN4, WWTR1,
AMOTL1, HMGA1, FAM78B, ANKRD28, PTK2, RUNX1, LRRFIP1, CHST11, SFTPA2, RPS6, SIPA1L1, LINGO2, CD59, IMMP2L, RPS3, BPTF, UBASH3B, ATXN1, SOX10, ITGB5, KPNA4, MELTF, GPRC5A, PITPNC1, LOC112694756,
ACTN1, PHC2, DCBLD2, RBM25, GALNT2, EEF2, TBC1D8, SERPINE1, OPHN1, DNAJB6, FLNB, ITPR2, SRSF11, TM4SF1, IGFBP3, TRIO, SOX6, EP300, UBE2R2, SLC38A2, PABPC1, NFE2L1, SRRM2, ANKRD1, HLA-A,
ERBIN, ARHGEF11, SAMD4A, ATXN2, EXT1, MAML2, SETD5, HMG20B, AKAP13, OSBPL10, RPS21, MYH9, CDK6, MCL1, MT2A, RPL36, PSD3, EVI5, CLIP4, SHC4, RPL23, SVIL, ZMIZ2, RAPGEF6, PXDN

Decreased expression (100):
NLGN1, HSPA5, LSAMP, HSP90B1, NPM1, CANX, FMN1, SLC39A11, NAMPT, LAMP2, SERPINE2, GBE1, SQSTM1, HNRNPU, PMEL, VIM, MSI2, MAGI3, PTMA, HSP90AB1, TENM1, PTPRM, RPL4, ITPR1, TFRC,
ANLN, STAT1, PGK1, SPAG9, TFDP2, CXCL8, TNNC1, HNRNPA2B1, CALM2, KDM3A, CADM1, CLTC, PJA2, MMP12, SLC25A36, TFPI2, SMG1, CCND1, BBX, MARCHF1, GARS1, PRAME, ZNF292, IGF1R, RYBP,
HSPA9, ERO1A, DIAPH2, CCDC47, ARL6IP1, HSPD1, CA8, FRMD4A, TXNRD1, ARMC9, ROBO2, RBMS3, NBPF8, CENPF, GNAI3, MAP4, TPTEP2-CSNK1E, SOD2, ELL2, BRWD3, KCNQ5, MATR3, ICAM1, RPS24, MORF4L2,
SENP5, KAZN, NAP1L1, ARHGAP5, UBR5, LCORL, CFAP20DC, TAS2R14, AFF3, P4HA1, TASOR2, ST13, IFIH1, TIMP3, ITGB1, IFIT3, KIF4A, HLA-E, DIP2C, MARK3, LARS1, CNIH3, CLINT1, ENTHD1, TKT
